Set: CPC017 HEPG2 6H-cinobufagin-10.0
Species: Homo sapiens
Database: Enrichr library LINCS L1000 Chem Pert
Set type: genes differentially expressed after treatment with a drug or compound
Resource: https://clue.io/

Up-regulated or higher (98):
AAGAB, ADAMTS7, ADRA2A, AKR1B1, ALG12, ANGPTL2, APOE, AQP1, ARHGAP33, ARHGAP35, ARIH1, ASAP2, ATP11A, ATP5F1D, ATXN10, BCL6, BCLAF1, BICD1, BTN2A2, C11orf71, CA14, CA4, CALU, CAPN10, CARMIL1,
CCDC59, CCL17, CCNB1, CDK16, CEP76, CFAP68, CHD8, CISD1, CLTB, CMC2, CMPK1, COG5, CPNE3, CUL4B, CYLD, CYP1A2, CYP51A1, DMWD, DTNA, EN1, ERG, EXT1, FDFT1, FGFR3, FOXF1,
FRY, GRM5, HAVCR1, HDAC6, HNF4G, HNRNPA3, HNRNPAB, HOXA1, HOXA2, HTR5A, IDH3A, IQCH, JPT2, JUN, KCNJ5, KCNS3, KIF5C, KNG1, MPP3, MTCL1, NABP1, NEU2, NRP1, NUSAP1, OGFOD2,
P2RY2, PATJ, PLCB3, PPP2R5B, PRCP, PTPN13, PWP1, RAB3GAP2, RAC2, RANBP9, RBCK1, SERPINA6, SH3BP5, SLC14A2, SMYD3, SULT1E1, TBC1D1, TPI1, TSKU, UBQLN2, UTP14A, XK, ZRSR2

Down-regulated or lower (48):
- ABL1 (ABL proto-oncogene 1, non-receptor tyrosine kinase)
- ALG6 (ALG6 alpha-1,3-glucosyltransferase)
- APBB2 (amyloid beta precursor protein binding family B member 2)
- ASB1 (ankyrin repeat and SOCS box containing 1)
- ASMT (acetylserotonin O-methyltransferase)
- BLVRA (biliverdin reductase A)
- BNIP3L (BCL2 interacting protein 3 like)
- CACNB1 (calcium voltage-gated channel auxiliary subunit beta 1)
- CD40 (CD40 molecule)
- CD81 (CD81 molecule)
- CDC14B (cell division cycle 14B)
- CENPC (centromere protein C)
- CHD3 (chromodomain helicase DNA binding protein 3)
- CHIC2 (cysteine rich hydrophobic domain 2)
- CORO1A (coronin 1A)
- CPOX (coproporphyrinogen oxidase)
- DOCK6 (dedicator of cytokinesis 6)
- DST (dystonin)
- EML3 (EMAP like 3)
- ENPP1 (ectonucleotide pyrophosphatase/phosphodiesterase 1)
- EPRS1 (glutamyl-prolyl-tRNA synthetase 1)
- EXTL1 (exostosin like glycosyltransferase 1)
- FHL1 (four and a half LIM domains 1)
- FLAD1 (flavin adenine dinucleotide synthetase 1)
- FPGS (folylpolyglutamate synthase)
- FZD7 (frizzled class receptor 7)
- GNAS (GNAS complex locus)
- GNG13 (G protein subunit gamma 13)
- HFE (homeostatic iron regulator)
- HLA-DRA (major histocompatibility complex, class II, DR alpha)
- HSPH1 (heat shock protein family H (Hsp110) member 1)
- ICAM3 (intercellular adhesion molecule 3)
- IGHM (immunoglobulin heavy constant mu)
- IL13RA1 (interleukin 13 receptor subunit alpha 1)
- INPP1 (inositol polyphosphate-1-phosphatase)
- ITFG2 (integrin alpha FG-GAP repeat containing 2)
- KIAA0753 (KIAA0753)
- LHX1 (LIM homeobox 1)
- MELK (maternal embryonic leucine zipper kinase)
- MNAT1 (MNAT1 component of CDK activating kinase)
- OXCT1 (3-oxoacid CoA-transferase 1)
- PAK6 (p21 (RAC1) activated kinase 6)
- RFC2 (replication factor C subunit 2)
- SEC22B (SEC22 homolog B, vesicle trafficking protein)
- SKIC2 (SKI2 subunit of superkiller complex)
- SLC25A14 (solute carrier family 25 member 14)
- TMEM230 (transmembrane protein 230)
- ZNF586 (zinc finger protein 586)
